Screen: Cell-essential genes in NCI-H2291
Species: Homo sapiens
Database: BioGRID ORCS
Description: To identify gene hits at an FDR < 0.05, ORCS estimated FDRs for the CERES Avana dataset using customized gold-standard positive and negative sets of genes. The custom positive set included genes essential in at least 90% of cell lines in both the CERES Avana dataset (PMID:29083409) and the 10 lines included in Bertomeu et al. (PMID:29038160). The custom negative set included genes essential in zero cell lines from one of the two datasets and in <=10% of the other dataset.
Cells: NCI-H2291 (Lung Adenocarcinoma Cell Line)
Setup: Timecourse, 21 Days
Phenotype: cell proliferation
Library: Avana (CRISPRn, knockout, Cas9)
Format: Pool, negative selection
Genes scored: 17670
Analysis: CERES
Hit criterion: Score.2 (FDR) < 0.05
Study: Meyers RM (2017), PMID 29083409

Hits (1738):
RAN, SMU1, PSMB3, PSMA1, PSMD7, CDC16, PSMD14, PSMA6, CCT3, TBC1D3C, SARS1, PRPF19, POLR2L, CDC123, SNRPD1, VCP, PCNA, ANKLE2, PAFAH1B1, AARS1, RPL23, SNRPF, VPS25, KPNB1, YARS1,
SNRNP200, POLR3A, DYNLRB1, PSMA3, RPS20, SS18L2, PRPF8, EIF2S1, CDK1, RRM2, CDC23, SOD1, SNRPB, ATP6V0C, PSMA5, POLR1C, NARS1, RBM22, PHF5A, RPL37, DONSON, YRDC, RPL4, DDB1, MAK16,
LSM2, ANAPC11, INTS11, LTO1, TXNL4A, ETF1, GINS2, ALG11, CHMP6, FAU, WEE1, RPL18, SNRPD2, COPB1, XPO1, POLD3, PPWD1, COPA, METTL16, SF1, SF3A1, CHAF1B, GINS1, DNAJC17, LUC7L3,
NUF2, RSL24D1, POLR3B, RABGGTB, SBDS, MYC, SPC24, POLR3F, SRSF2, MTBP, PSMA2, POLR2I, DBR1, RRM1, HNRNPK, ZMAT2, FARSB, SF3B4, CDC45, RPL9, DTL, CRNKL1, EEF2, TRNT1, COPS5,
PSMC3, ESPL1, RPS6, GPN1, POLR2A, RPS29, RPS9, NSF, RPS11, POLR1A, COPB2, TRMT112, SFPQ, MMS22L, LRR1, PSMA7, WDR82, NDC80, CHEK1, POLR2E, KIF11, U2AF1, NEDD1, UTP4, PLK1,
PRPF6, CLNS1A, PDRG1, RNGTT, RUVBL1, CDC5L, MASTL, RPS13, DHX37, RACK1, NUDT21, PSMB5, RPS15A, ECD, CCT4, SF3B3, ATP6V1F, XAB2, CNOT3, UTP15, SLU7, UBL5, SNRPE, TRAPPC3, EIF3A,
ATP6V1B2, DUT, SNRPA1, PSMD6, ATP6V0B, BRF2, ARIH1, EXOSC8, POLR2B, RPA1, TUT1, CDC27, PSMB2, KRAS, DHX8, CDK7, TCP1, RPL11, BUB3, GEMIN5, MTREX, RPL10A, KARS1, ATP6V1A, TUBGCP2,
THAP1, CTDP1, PUF60, EIF1AD, RPL18A, CKAP5, NIP7, BUB1B, BIRC5, HARS1, TARS1, PPP2R1A, NEDD8, PSMB6, UBTF, RPL7, HAUS1, CAPZB, EIF2B3, FBXO5, MED11, COPS3, RPL12, DPAGT1, CSNK2B,
SRP54, RPL8, SF3B5, CSE1L, CLP1, COPG1, HSPA9, CFL1, COPS6, DDX49, PFDN2, RPL27, PRELID1, SMC3, SRSF3, SRSF7, TBC1D3H, RPLP2, DHDDS, PRPF38A, BUD31, PRIM1, INTS9, NACA, RRP12,
POLR2J, HYOU1, CENPN, CIAO3, CENPW, RPS16, SMC2, RPAIN, QARS1, ARL2, MVK, WDR43, SUPT6H, CDCA8, RPS17, ISCU, RPS24, POLR3H, SNRPG, PSMA4, PSMB4, TTC27, WDR12, AURKA, RACGAP1,
PSMG4, EIF3CL, U2AF2, CFAP298, POLE, AURKB, TRAPPC1, CCT2, PPP1R12A, CARS1, RPLP0, CDC7, RCC1, IK, SYS1, PSMD3, USP5, TIMELESS, DDX54, ABCE1, RPL19, VPS28, ALDOA, POLR2D, GUK1,
SPC25, CTCF, MED30, POLR3K, SRSF1, SPOUT1, NCAPG, ATP6V1G1, RPAP1, POLR2C, KIF18A, POLE2, GGPS1, RPS25, RPS19, RNPC3, EIF5, DYNC1I2, PAK1IP1, SNW1, MED4, NUP93, SNAPC5, CCND1, CLTC,
RABGGTA, CENPK, ANAPC4, RUVBL2, SNRNP25, TRRAP, PSMD13, RBM39, NFS1, TOP2A, DYNC1H1, RPS28, SRBD1, MARS1, COPS4, RPL7A, ANAPC2, PCID2, PIK3C3, RPL3, CPSF1, DDX56, RPL5, SDE2, PRPF31,
SRP14, WDR55, ECT2, ELP6, PRC1, HAUS5, PELP1, BORA, NCBP2, NOL10, PMPCA, NOP58, RPL27A, PWP2, NUS1, UBE2M, INTS3, PPP1R10, MAD2L2, ARCN1, BUD23, NHLRC2, RPL24, YJU2, CPSF4,
SMG1, SNU13, RPS18, SBNO1, SSU72, RPL17, RBBP8, SEC61A1, GSPT1, AIRIM, WDR7, FCF1, PRELID3B, MIS18A, SAP18, TSR1, GPN2, GTPBP4, SEC13, TBCB, RPL14, EIF4A1, INCENP, RAD21, DDX55,
YKT6, RAE1, PSMD4, TXN, CDC20, LYRM4, NCBP1, ZNHIT2, DTYMK, POLR2G, UFM1, BCL2L1, SAP30BP, CDC37, PCBP2, RPS14, RANGAP1, ACTL6A, RIC1, ANKRD20A2P, RPL37A, VARS1, RFC3, PPP1R7, DDX10,
KIF23, PPP6C, CPSF3, NAA50, SNRPC, SF3A2, NOP2, NUTF2, VPS18, PSMC5, ELP3, LONP1, IARS1, RFC2, CHMP5, ZPR1, COG3, EIF3I, SSRP1, DMAP1, SNF8, CDK9, XRCC6, TAF6, SMG6,
RPS27A, SACM1L, SLC39A7, RPS8, RPS3, LSM7, TICRR, RBM8A, DPH3, CENATAC, PSMC6, MED8, TRAPPC4, ISY1, TANGO6, BANF1, MDN1, PPIL4, WBP11, EIF4A3, USP8, GINS4, ERH, NAA15, HMGCS1,
KANSL3, MFAP1, TLN1, SRRM1, PRPF40A, CNIH4, POLR1B, XRN2, GTF2A2, SRP68, ATP1A1, TUBG1, GAPDH, CCNA2, SENP6, RBM25, RPL32, SF3A3, CDC6, SUGT1, CDCA5, RAD51, KAT8, SON, TAF1C,
KIN, WDR18, NUP85, NIFK, TUBGCP4, NOP56, FBL, EFTUD2, UBE2I, HSPE1, OSGEP, JAZF1, CHAF1A, GPS1, LSM8, LARS1, RPA3, SF3B1, CWC22, DCTN5, CRLS1, GPN3, CHMP2A, ORC6, USP36,
TRAIP, DARS1, PCF11, FOXD4, CCNH, HNRNPH1, BMS1, UPF2, NELFB, THOC7, CDC40, RPL23A, TRAPPC8, TSG101, POLA2, METTL14, MIS18BP1, COPE, HDAC3, POLD1, NUP133, UBIAD1, CPSF2, RPL26, CCT8,
ELP5, PMF1, CTNNBL1, CHORDC1, PSMD1, RPS23, CHERP, TIMM10, DHX15, TAF5, GTF2B, BYSL, COPZ1, SUPT16H, RSL1D1, PSMB7, PRPF38B, PCBP1, MTOR, PABPC1, POP5, SNRNP35, EPRS1, WDR77, SART3,
SAE1, WDR1, PSMC1, CDIPT, TPX2, TNPO3, WDR74, UBE2L3, ZNF830, WARS1, TUBGCP3, SMARCB1, DSN1, RAB6A, PMPCB, TMED7, NPLOC4, MCM2, LSM6, GOSR2, EIF5A, TONSL, COPS8, RPL31, FEN1,
POLR2K, NMD3, PAM16, BRIX1, TRPM7, NOP10, IMP4, INTS4, GINS3, SRP72, TBL3, CDT1, DDX47, OIP5, MCM7, SCFD1, MAT2A, HNRNPC, EIF2B1, SNAPC3, EMC3, DCTN6, SLC7A6OS, NVL, UBR4,
TTK, PDCD11, DHX33, CTPS1, WDR75, WDR3, GTF3A, HEATR1, URB1, ST20-MTHFS, PPA1, NAA20, RPS12, SYMPK, KRR1, EIF3B, DAD1, CDC42, HSPA5, ZBTB11, AQR, EFL1, EXOSC4, SNRNP27, IPO11,
RPP21, PPP2CA, TERF2, TRAPPC11, CRCP, STX5, NRDE2, IPO13, PTPN23, PREB, TMED2, RNMT, AGAP6, USPL1, TOP3A, SNAPC1, ALG14, THOC1, ELP1, TMA16, NDOR1, ACTR2, MAD2L1, SRSF11, DDX41,
MPHOSPH10, UBA3, IMP3, EIF2B2, VPS41, CDK2, IFITM3, SMN2, PFDN6, EXOSC5, TBCD, ATP6V1E1, MCM5, CEBPZ, OR4F4, INTS1, AHCTF1, RPAP2, AFG3L2, ANAPC5, NAPA, UTP3, EIF3G, UTP20, ELOB,
UQCRH, AQP7, NRF1, RPL13, CRKL, ACTR6, ACOX1, URI1, ESF1, NUP43, MRPS21, RBBP6, PAXBP1, GTF2F2, RBM14, EIF3D, SART1, YARS2, RPL15, FMC1-LUC7L2, UPF1, PSMD2, RPTOR, PHB1, EIF2B4,
PPP4C, TBCC, CIAO1, PES1, EMC7, MOCS3, RPP30, NOC3L, TARDBP, TRIAP1, GMNN, CIAPIN1, ANAPC1, PPARGC1B, PFN1, EP400, SKP1, SMG5, SNRNP70, VPS51, UBA2, PSMD11, MCM3AP, SNRPD3, POLR1E,
RPP40, ATP2A2, FAF2, RRN3, PI4KA, EIF3M, EXOSC2, NSA2, KNL1, H3C15, ZNG1B, GARS1, GRPEL1, KRABD5, PDAP1, SNAPC2, TOMM40, PSMG2, SYF2, TPR, TOP1, TINF2, DNM2, WWTR1, PPP1R11,
CDK11A, IPO7, RBM17, SMNDC1, NAE1, FNTB, PRMT5, SKA3, NAT10, CIAO2B, GMPPB, POLR2H, TOMM22, RPS5, UBAP1, RPL36, AHCY, HAUS6, SF3B2, RRS1, RGPD6, RPS15, SGO1, TTI2, HSPD1,
RPN1, ELP2, AFG2B, POLR3E, PKMYT1, YEATS4, GEMIN6, TAF2, TICAM2, RPA2, SRFBP1, DDX23, H2BC11, SMC4, EIF3E, TAF10, ATF4, ANAPC15, PELO, TSPYL5, GRB2, ARGLU1, HNRNPU, PARD6B, CSTF1,
DNAJC9, KTI12, CHMP3, ROMO1, CSTF3, DDX11, WDHD1, TTI1, CMTR1, PTPA, RBM48, LETM1, PKM, CCT5, GJA3, PDCD2, HINFP, TPT1, VPS33A, FAM25G, PPAN, TUBB4B, PPP1R2, ILF2, MCM6,
PPP1R8, UFD1, ILF3, TARS2, CCNB1, RPL38, SNUPN, RPL35, PAF1, ARMC7, KAT5, TAMM41, EIF4E, CENPH, EIF3F, BRF1, BANP, FIP1L1, ZNF559, VIRMA, EIF4B, KATNB1, EEF1B2, ANAPC13, RPF2,
CAP1, DCTN2, CPSF6, NUP62, RPL6, SUPT5H, COX7C, CHMP4B, ACTR1A, SF3B6, DR1, GET3, YBX1, CDK4, INTS5, GTF2E2, PSMG3, DNAJC11, RPN2, ACTR8, NCAPD3, RIOK2, RTF2, RPS3A, TUBGCP5,
RBM19, ARFRP1, ELAC2, THOC5, CMPK1, DCTN3, TFIP11, EEF1A1, URM1, FOSL1, HMGCR, PEX26, TSEN54, ZC3H8, RMP64, NSMCE3, PHB2, POTEG, CHD4, STX18, NOL9, HJURP, GBF1, NUP160, POLR3C,
CFDP1, LCE1C, NUBP1, RFC5, ALG1, RIOK1, WDR5, PEX6, E2F1, NOC4L, RPLP1, CCNK, PSMC4, AFG2A, CTR9, NUP214, PPP1CB, VHL, STRAP, GTF2H4, RPSA, INS, NOL6, LSM5, PLA2G10,
TAF8, ZMAT5, MIS12, VPS13D, PRPF3, DNM1L, ALG2, ABCF1, COPS2, PPIL2, INTS7, DDOST, KRI1, UBA5, EIF6, CENPA, ZNF207, HMGN2, PABPN1, HYPK, MED17, GET1, VPS16, SNAPC4, RFT1,
KCMF1, DENR, RBBP5, RBM42, DDX24, CCT6A, TXNL4B, RGP1, RAD9A, BRD4, CYCS, XRCC5, FERMT2, CEP192, HNRNPM, LSM3, POLR1F, HSD17B4, SFSWAP, ALG1L1P, NCAPG2, PYROXD1, PRMT1, RPL34, GNL2,
CYB5R4, CENPT, TIMM23, UBE2N, NXF1, MRPL21, DDX18, EXOSC6, PSMD12, MZT1, TUBA1C, SPCS3, MED22, HGS, MED6, NUP88, CUL1, SETD1A, CDAN1, RAD51D, DHX35, RPL7L1, ZNF492, SMARCE1, OTOP1,
SCAP, METTL3, SASS6, CAND1, SUGP1, NUBP2, METAP1, RHOQ, SEM1, SRCAP, COG6, RPL17-C18orf32, GNB1L, EXOSC10, FAM86B1, KCTD10, TIMM13, SEH1L, UROD, MARS2, CHCHD4, RPL28, POLR1H, CUL3, MMS19,
DCTN4, RAB7A, TTC1, GALP, MRPL33, SKIC8, LSM4, SARS2, CNOT1, PSMC2, BCLAF1, CUL2, DDX6, PSME1, NDUFS5, PPP1CA, THOC3, TFDP1, PHAX, RPL36AL, PGS1, NUP98, SNIP1, NLE1, WDR70,
EWSR1, VMP1, H2BC13, GTF2E1, NELFA, NUCLEOLIN, XRN1, OR7A17, IARS2, RCL1, NOP16, MED26, RBMXL1, THG1L, RPP14, NOL8, CFLAR, RRP15, PGAM1, PPP4R2, MCM4, RPS2, ARPC4, ATP6V1C1, PNN,
XRCC3, RBM28, ATP6V1D, BOP1, TMEM258, POLR3D, CRIPTO, SUMO2, UFL1, TUBB, GPX4, PRPF4, MED7, PSMG1, VPS4B, EIF2B5, YPEL5, U2SURP, TAF7, SRP9, SEPHS2, SUPV3L1, NFYC, ACTB, DDX42,
EAF1, SNRPB2, PSTK, MRPL10, PSMB1, NOB1, ATP5F1E, SLC35B1, GEMIN4, EIF3H, RPE, PSMF1, SHQ1, RAC1, CEP131, SRSF6, ESS2, SRP19, EEF2KMT, TBCA, EBNA1BP2, DIS3, DDX20, IFITM2, EIF4G2,
PSMD8, NUP205, RBX1, SNRNP40, RBAK-RBAKDN, ZCRB1, PLK4, XPO5, NUCB1, SKP2, SEC16A, ZNF236, CWF19L2, DDX51, PPIE, TIPIN, NRBP1, ATR, DHX16, UBE2D3, PYM1, SEC61G, HECTD1, PRRC2A, LENG8,
RBM5, YJU2B, HAUS4, MYO1H, COG2, RARS1, HIRA, ZNG1C, ANKRD17, LSG1, RTRAF, RSRC2, MRPL39, OSTC, KANSL2, GTF3C5, PLRG1, FARSA, RAD17, GTF2H1, LTV1, COX17, DRAP1, CDC73, IYD,
LINC03124, CINP, USP7, RNF4, ZNF676, RTCB, EMC4, TGS1, RRP1, CACTIN, USP39, VMA22, AAMP, MOG, BAP1, MED9, GOLGA8K, HNRNPL, OR1E2, NOP14, LSP1, CHCHD1, GSDMA, CTU2, LCN10,
MRPL57, MRPS27, UBC, AKIRIN2, PDCD6, INTS6, ALYREF, DDX27, NUP107, EMC1, TOMM20, PEX1, PPIL1, FNBP4, INTS8, DHPS, FAM133B, MRPL12, NFYB, NAPG, ZCCHC9, EIF1, POLR2F, WDR46, MFN2,
KDM2A, POLQ, FAM32A, MRGBP, ACSL3, TPI1, NPIPA1, CNN2, MED18, TEPSIN, MBTPS1, HMGB1, ATP5MF, HARS2, ORC1, OR4F21, NCAPD2, DNAJC8, ERCC2, VMA12, NOL7, TRAPPC5, CCDC174, EEF1G, OR1D2,
PWP1, WDR25, H2BC4, WDR48, ATP5F1D, CCT7, DPY19L2, ACTR10, SOD2, SNRNP48, PARS2, TMED8, NOL11, KRT10, CHGA, RPL41, KRTAP5-7, NSMCE1, ATP6V1H, ZNF284, IFT70A, MEPCE, ARPC3, PGD, NPAT,
RPS7, C19orf53, DPPA3, WTAP, TAF1B, UBE2C, RPAP3, WDR24, OR1J1, JMJD6, WNK1, FBXW11, PPIA, HLA-C, STAMBP, NCAPH2, OR5K2, GEMIN7, TNNT2, PEX10, DDX19A, HNRNPR, UTP11, LRPPRC, HSP90B1,
RFC4, CD2BP2, MCM3, MED21, COX5A, ZNF253, NCKAP1, NPHS1, CCAR1, SLC35G6, RPL29, INTS2, BRD2, EXOSC9, GTF3C1, RPF1, ATP5F1B, SLC2A1, PPP6R3, BBLN, SYVN1, EXOSC7, CAMLG, REV3L, TBCE,
TUBB8, DHFR, SMAGP, TPP2, UBR5, UBE2H, AATF, PRKRA, SPCS2, LRRC15, SRSF10, TIMM44, PPY, BTAF1, NDUFAF8, ACOT12, BARD1, HAMP, ZNF407, FASTKD5, CYFIP1, AP2S1, MNAT1, PNPT1, SEPSECS,
PPP2R3C, RARS2, SDAD1, TRAPPC2L, HMGA1, AP2M1, UTP23, GOLGA8N, SPDYE1, TTC7A, KRTAP4-2, NSL1, RPS21, GFER, JUN, EXOSC3, PFDN5, AGAP5, TMED10, ZFP90, GOLGA6A, EIF2S2, ANAPC10, ERVW-1, PCYT1A,
NCAPH, DHX9, EXOC5, RTF1, NHP2, CENPE, RMI1, ARHGEF7, DHX36, HAUS3, ITGAV, DNAJA3, HSPE1-MOB4, MRPS35, OR2T3, PTCD3, ZMYND8, ICE1, CHMP1A, ITGB7, NDUFA8, BDP1, PFDN1, MVD, CWC27,
MED1, ARID3A, SDC1, COG8, LRRC37A3, SPDL1, TUBGCP6, SPATA31A6, NUDT4, MRPS7, MRPS22, CEP43, UBE2S, GLMN, GPX2, WBP4, EARS2, TOPBP1, POLD2, HOXD13, ACTG1, GTF2H3, MRPL53, EXOC3, DDRGK1,
TOR2A, FDPS, VPS4A, USP37, GTF3C6, CSDE1, NDE1, NOTCH2NLA, FTSJ3, SCAF1, TRMT5, 729574, TPRKB, SET, H3C13, ZC3H18, ASPM, NUCKS1, MYBL2, GSTT2B, TTC4, CENPX, SIN3A, VARS2, CCDC144NL,
CNOT9, ARGFX, METAP2, AK6, TACC3, ZNG1E, TOE1, NOP9, POU5F1B, KIF14, TGFB1I1, MTPAP, LIN52, DDX5, AARS2, ZNF468, ADSL, MRPL4, C9orf78, MRTO4, DNAAF10, SMC6, VPS37A, YY1, TFRC,
GRWD1, WBP1L, ESPN, CSF2, PIP5K1A, DSCR4, DDX59, KLF16, FOXD4L6, NOL12, SDHD, CENPC, ISG20L2, CEP68, NUP153, H2AZ1, ITGB5, YTHDC1, SGF29, TIMCC, GNL3, LAMTOR2, DICER1, GPATCH1, FNTA,
USF2, CADM4, RUMY2, KIF20A, TYMS, TEX10, INO80, CPNE7, CNOT2, KDM8, ZNF254, NELFCD, ARF4, PSD4, SYT1, DNTTIP2, ZNF169, CYC1, ELOC, SSBP3, MST1, CBX1, MRPS16, TFAM, CHTF8,
OR6F1, PALM2AKAP2, ZSCAN20, EPN3, BTBD9, H2BC14, SLC3A2, ACIN1, RBBP4, PLEKHG3, VDAC1, DDX46, OR1J4, HSPA13, BUB1, ING3, GGTLC2, NMT1, FDXR, ISCA2, NDUFAB1, CCDC86, GABPB1, GPI, NSUN4,
ATP5ME, TUBB3, LYZL4, SEC23A, MRPL43, NOC2L, MRPS26, ASCC3, UBA6, MRPL28, GTF2H2C, NBEAL1, YEATS2, SDHAF2, VPS72, ENO1, SHLD1, FRG2, SEC63, RNPS1, POP1, CENPS, TUBA1A, TSEN2, BCAS2,
RPS27, NAA40, MRPS10, MRPL55, TAF13, KLC2, MRPS11, LRRC37B, NDUFB3, GCN1, YME1L1, NUDC, MYBBP1A, MRPL18, GLE1, VPS36, GTF3C2, RNF14, TEN1, NSRP1, PPME1, SPDYE2, NDUFAF3, GPX8, H2BC6,
NOP53, ELOA3BP, UQCRQ, UNC50, PTBP1, ARF6, BTF3L4, TIPRL, SH3BGRL3, SLC4A5, SPRTN, UTP18, ARHGAP29, PDCD7, STON1-GTF2A1L, KIF2C, NOM1, ASB6, MRPL49, VEZT, DPPA5, LSM11, PEX2, RHEB, NKX2-5,
MRPS23, COG4, EXOC2, SUPT4H1, NUP155, H2AC8, PDE4DIP, ZNF692, RAC3, TP53RK, WDR73, ILK, GTF2A1, ZNF816-ZNF321P, FLOT1, USP1, NEMF, PRPF39, KRTAP19-3, CIZ1, COASY, WDR33, TBC1D3B, NUMBL, CACNB3,
SKA1, HCRTR1, ARRB1, CCDC144A, C3orf38, ARPC2, E4F1, WDR38, TFB2M, COQ4, NDUFB7, GPR61, POLRMT, MRPL15, CAD, RALGPS1, CDC26, NUMA1, VPS35, CXXC1, UQCRC2, BHMT2, MICB, RNF40, UPF3A,
DLG1, POGZ, PDS5A, STRN, USP19, ZNF763, KCNG1, PRP4K, MRE11, UQCRB, OR2M3, PPRC1, NAA35, KCNA10, CPOX, PPP1R15B, BRCA1, SGPP1, ABCD4, TREML2, SPTLC1, KRT18, MRPL2, SURF4, ASB4,
ZRANB2, PIK3R4, NOS1AP, DNMT1, CYP2A13, KRTAP15-1, RTTN, HAUS8, BIRC6, NDUFB4, MRPL27, ADAT2, MRPL14, TAF1D, IPO9, RBM27, FOXN4, RFFL, TRIP12, NELFE, SLC39A5, UTP25, UBA52, MGAT1, WHAMM,
WDR26, GYS1, TCERG1, MTRNR2L8, SOX10, C1orf216, ZBTB35, TNNT1, ZNF512B, SLC16A5, XRCC2, UTP6, DRG1
